# BRD-K45746021_CC-401_HCC515_24_h_3.33_um

Organism: Homo sapiens
Source: Harmonizome dataset LINCS L1000 CMAP Signatures of Differentially Expressed Genes for Small Molecules
Set type: small molecule perturbation
Association: gene-small molecule associations by differential expression of gene following small molecule perturbation
Measurement: gene expression by L1000 assay

Increased expression (37):
- IGF2BP3 (insulin like growth factor 2 mRNA binding protein 3)
- TMT1A (thiol methyltransferase 1A)
- FHL1 (four and a half LIM domains 1)
- SLC39A6 (solute carrier family 39 member 6)
- TCEAL2 (transcription elongation factor A like 2)
- TSC22D3 (TSC22 domain family member 3)
- GPATCH8 (G-patch domain containing 8)
- PLK1 (polo like kinase 1)
- PDZD2 (PDZ domain containing 2)
- CYP4B1 (cytochrome P450 family 4 subfamily B member 1)
- GPM6B (glycoprotein M6B)
- GPR137B (G protein-coupled receptor 137B)
- KIF14 (kinesin family member 14)
- PTN (pleiotrophin)
- HDAC6 (histone deacetylase 6)
- RTN1 (reticulon 1)
- CCNB2 (cyclin B2)
- FZD2 (frizzled class receptor 2)
- EMP3 (epithelial membrane protein 3 (MAM blood group))
- ITGAM (integrin subunit alpha M)
- UCHL1 (ubiquitin C-terminal hydrolase L1)
- LAMP1 (lysosome associated membrane protein 1)
- MEIS2 (Meis homeobox 2)
- RAB4A (RAB4A, member RAS oncogene family)
- TCF4 (transcription factor 4)
- CSRP2 (cysteine and glycine rich protein 2)
- WFS1 (wolframin ER transmembrane glycoprotein)
- IER5 (immediate early response 5)
- AURKA (aurora kinase A)
- PDGFA (platelet derived growth factor subunit A)
- SLC27A3 (solute carrier family 27 member 3)
- ZNF185 (zinc finger protein 185 with LIM domain)
- 1060P11.3
- ADIPOR2 (adiponectin receptor 2)
- PSRC1 (proline and serine rich coiled-coil 1)
- TSPAN4 (tetraspanin 4)
- ISCU (iron-sulfur cluster assembly enzyme)

Decreased expression (50):
ADAMTS1 AKR1C3 ALDH1A1 AMIGO2 BAZ1A CASP7 CCL2 CRIP1 CXCL8 DDIT4 DEPP1 DMTF1 DTX4 EI24 FST GEM GLS GRAMD2B H4C3 HLA-DQA1 HLA-DQB1 IGFBP5 IL32 IMPA2 KRT19
KRT23 KRT6B LIPG LOC100505650 LYZ MAN1A1 MET MICAL2 MYC NOP56 NQO1 OLFM4 PERP PPP1R14B RRS1 SORBS2 SVIL TAF1D TFAP2B TFF3 TFPI2 TPD52L1 TRD TRIM2 WNT5A
